ACSM2B
Homo sapiens, Harmonizome dataset LINCS L1000 CMAP CRISPR Knockout Consensus Signatures

acyl-CoA synthetase medium-chain family member 2B.  (NCBI Entrez Gene Database, 348158)

Link: https://ncbi.nlm.nih.gov/gene/348158
Set type: gene perturbation
Association: gene-gene associations by differential expression of gene A following perturbation of gene B
Measurement: gene expression by L1000 assay

Increased expression (249):
ADO, DEFB1, EGR2, HTRA1, FST, THBS1, PLAAT3, S100A10, THBS2, TUBB2A, BPHL, DSP, NRBF2, EVI2A, ASS1, SPINK1, GPR137B, ATF3, SCGB2A2, HNMT, MMD, F2RL1, PECR, HSPA2, LSM5,
C1orf54, GSTM3, AQP3, H2AC6, TSPAN8, GATA6, JCHAIN, IL7R, ABCA8, PITX3, IFI27, PBLD, IFI6, CRABP1, ACTA2, NVL, RPS27L, MFAP3L, CYP1B1, DDIT3, VCAM1, NPY1R, CXCL12, NHS, FGFR1,
KRT23, SKAP2, DAXX, CAMK2N1, AK4, GOLT1B, RGS4, CXCL8, AKIRIN1, IFIT1, FYB1, CEMIP, RCAN1, EFHD1, OLFML3, RNF167, NPRL2, EGR3, RPS4Y1, UPP1, DNAJB9, CXCL14, DDX11, ISG15, ITGAV,
SLC25A16, AREG, RAMP1, THY1, LCP1, ACSS3, TXNDC9, BBOX1, SATB2, MED7, TIMM22, PKP2, OSBPL8, LITAF, LPAR1, VAMP8, DPP4, LY96, MBL2, IL1RN, DNAJC12, HAL, AOC1, TTC39A, PLGRKT,
TARP, RLN2, ANK3, DIO1, MRS2, CTH, CX3CR1, CNPY3, PDLIM1, IFT25, LGALS4, LEFTY1, BAMBI, GREM1, SH3GLB1, SLC5A6, DKK1, MICB, CYTIP, DHRS2, PRSS8, CTBS, HOMER2, SPON2, GSPT2,
SLC26A3, SLC12A1, STAT4, HIGD1A, KLF6, PPCS, CCNE2, GCA, ARSL, GPR183, RPA3, TUBB2B, LGALS3, UMOD, KRT14, CNIH4, AQP9, INHBA, RAB9A, TMEM176A, SHTN1, GALNT1, ACAA2, DOK5, SAR1B,
CCDC90B, CRK, TFPI, GLDC, TANK, SNRPG, RORA, HSD11B2, HSPA1A, MUC2, WASL, CCDC6, PDZK1IP1, ELOC, ERGIC2, KRT10, GTF2H2B, ENPP4, CRIPT, MAN1C1, H1-2, SKP1, PDCD4, PDZK1, STK38L,
SOWAHC, CCR7, ARG1, MAGT1, SLAMF7, GPR65, FXYD2, UBE2W, CPVL, DACT1, MAP1LC3B, EVI5, RP2, FAR2, RNF5, IL6R, LCK, GREB1, NAT1, LRIF1, CRYAB, RAB8B, CD52, GATM, CSRP1,
PGK1, PTGES, GUSBP3, C6orf62, GTF2B, PIPOX, DEGS1, HSPA6, CLEC3B, FCGBP, BHMT, TMEM38B, DHRS9, CST1, IFIT2, MRPL57, PALLD, IRF7, AMIGO2, COX7A2, TIMM8B, IFIT3, FEZ2, TXNL1, MAL,
PADI2, BBX, MOSPD1, KLRB1, RNASET2, ZG16, CLC, FKBP11, QPRT, ADAT1, MEA1, JPT1, ECM2, UCHL3, GNG5, PLIN2, PDE1A, ZNF93, SSR3, GMFB, SAMSN1, RBM47, ZMAT3, KDM5A

Decreased expression (248):
ID1, GRIA2, MECOM, ALDH1A1, HSPB1, SFRP1, FBN2, BTBD3, DNAJA3, DES, MAP7, KCNK3, GNA11, PTCH1, MMP1, SNAP25, TGM2, FZD6, HIRA, NFATC3, TTN, DLK1, KANK1, TNS3, CSRP3,
IFT57, TCF4, CD320, MTUS1, LMO3, TYMS, RALGDS, CDC42EP3, GATA2, FIS1, PAFAH1B1, ZMYND8, TNNT1, ALDH3A1, MGLL, HSPG2, MTCL1, LAMA4, VWF, DNMT1, SLC26A2, CAV1, SPRY1, LRIG1, MYOF,
RHOBTB3, PRAME, CAV2, ETS2, ATP2A2, RXRA, PBX1, REV3L, CYP2B6, KANK2, NAV2, PMP22, SFTPD, PDAP1, SLIT2, MET, MAP3K5, SRSF1, PTPRM, HNRNPA1, ABCB6, ITGA6, ANP32A, CAVIN2, ENTREP1,
DOCK9, LOX, MMP2, FBN1, AK1, GSTP1, RBFOX2, LUC7L3, EXPH5, TNNC1, PLXNA2, PGC, LTBP2, PAM, CXCL9, MACF1, SPRY2, EPHB2, LGR5, NOVA1, FAM3C, SRRM2, GOLM1, CDC25B, MPZL2,
FOCAD, CBX6, GARS1, PSCA, EHD3, PFKM, PDE8B, MN1, FHL1, NME4, TPSAB1, SETD5, NOTCH2, CST3, GSTA1, ABLIM1, CDS1, DLG1, SMARCC2, ACSL1, BCHE, VCP, FZD10, SEC14L1, NXN,
SMARCA4, H1-0, LRBA, PNN, ABCC1, FBXL7, SPOCK1, PTPRN2, LTA4H, CLU, SOX17, HBB, SCGB1A1, MSLN, C1QA, RAD23B, SIK1, ZEB1, SFTPB, ABCA3, HNRNPA0, KRT18, ZDHHC11, HLA-DMB, MYH10,
KIF20A, AUTS2, GPX3, COL4A2, NPY, TGFBR2, ELP1, TSPAN7, CACNA2D2, PLCB4, COL1A2, PDXDC1, COMT, HDHD5, KAZN, SFTPC, S100A8, SCD5, MYL6B, CD40, GJA1, ABLIM3, CCDC86, CADPS2, S100A4,
AKR1C3, PLTP, DGKD, HHEX, RALGPS1, ISL1, DCHS1, SPARCL1, SFTPA2, LAMA5, EGFL7, EXOC7, BCR, GALNT7, LOXL1, PRMT1, ZBTB16, KLHL41, PXDN, CHKB, MAGED1, MYO5C, TP63, TPD52L1, NUMA1,
TNS1, ERG, TNNI2, HOXB2, TBC1D16, EIF4H, LUC7L2, CUX1, TSPAN9, SYT17, SLTM, PAXIP1, OGN, SRSF4, HDAC4, LAMC1, PNISR, MYOT, MGP, CSGALNACT1, PGGHG, ARID1A, DUSP1, NR2F2, ACP2,
NUPR1, GABRE, ACO1, LSS, LMNB2, TRRAP, MXRA7, TENM3, CELSR1, NEBL, COLEC12, PLPP2, UPF3B, FABP4, HLA-DPA1, COL15A1, CRKL, SVIL, TRAF3, TPM2, ADAMTSL3, FABP6, CD70
